Set: BRD-K87744519
Species: Homo sapiens
Database: Harmonizome dataset LINCS L1000 CMAP Chemical Perturbation Consensus Signatures
Set type: small molecule perturbation
Association: gene-small molecule associations by differential expression of gene following small molecule perturbation
Measurement: gene expression by L1000 assay

Increased expression (65):
ANGPT2, CISH, NGRN, LZTS1, MAT2A, COL3A1, BZW1, RASGRP3, YWHAE, CADPS, SHB, FAF2, CMKLR1, NOTCH1, NPEPL1, PSMD4, EFCAB6, ATP2B3, PROM1, KATNIP, ENOSF1, IDH2, ZNF710, OLFML2B, TLR4,
GADD45G, SFRP5, IQCK, ITGA2, IBSP, CD34, SASH3, THBS4, FOS, ARR3, GPBP1L1, ABCG1, DHRS3, DSE, SGCB, DSPP, MSL2, LDB1, HDAC1, CD68, CRCP, CXCR6, TSPYL5, MEG3, TPBG,
FSHB, SLC6A1, ENG, ABCD4, CPT1A, CUL9, SLC1A2, CDC20, CLCN1, TREM1, FLT4, ERGIC2, SPRED2, AKAP4, TMEM176A

Decreased expression (56):
RNH1, THAP11, RAB11FIP2, MAMLD1, UVRAG, LYN, ANOS1, SCAMP3, RSF1, ZNF185, TPSAB1, NPTXR, VPS28, CLEC16A, ITGA7, TM7SF2, VPREB3, MCMBP, RASGRF1, VLDLR, CRISP1, ATP9B, MAP4K4, IKZF3, ADPRH,
UCN, ANKRD1, OR2F1, ITGB1BP2, MTHFSD, PIK3CD, PLA2G6, CCR7, P2RY2, ALOX12, HK2, KLRG1, RAB29, PLEKHJ1, PARP11, GDPD3, CCSER2, VDAC1, METTL13, MAS1, TNFSF9, ZNF549, OLIG2, CSNK2A1, USP3,
RASAL1, DGAT1, GUCY1A2, FRAT1, HLA-DOB, CSNK1G3
